Organism: Homo sapiens
Source: Enrichr library L1000 Kinase and GPCR Perturbations
Set type: genes differentially expressed after knockdown, knockout, mutation or overexpression of the named gene
Resource: https://clue.io/

Up-regulated or higher (300):
ABCD2 ACOT11 ADRA1D AGAP2 AGER AGGF1 AMH ANKRD36BP2 AP2A2 AP5Z1 APC2 ASIC4 ASIP ATXN7L1 B4GALT7 BBS9 BCO1 BET1L BLZF1 BPESC1 BPNT1 C19orf73 C6orf120 CACNA1E CACNA1F
CACNG2 CAPN10 CBLB CCAR2 CCDC106 CCDC82 CDH20 CDK5R1 CEP104 CEP162 CES2 CFAP410 CHRNA4 CMA1 CNPPD1 CNTNAP3B COPB2 COQ8B CRHR1 CROCCP3 CRYAA CRYBA1 CRYGA CSNK1G1 CTAGE11P
CTDSP1 CTSD CUL3 CYSLTR1 DDB2 DDOST DDX19A DDX43 DHDDS DHRS12 DLGAP1 DNASE2 DND1 DRD4 E2F2 ELOA2 ENTPD7 EPM2A ERAP1 ERC2-IT1 FAM186A FAM215A FANCF FBXO4 FCAR
FKBP14 FLJ13224 FOXC2 FZD9 GABPB1-IT1 GAGE1 GALNS GBF1 GMPPA GNAI1 GNAO1 GNB5 GNGT1 GOSR2 GPALPP1 GPLD1 GPR173 GPR25 GPR37L1 GPR85 GRIK3 GSC2 GTPBP10 GUCY2F H2AC16
H2AC17 H2BC17 H2BC3 H3C1 H4C1 H4C13 H4C2 H4C6 H4C7 HCN2 HDLBP HERC3 HES2 HHAT HLA-DRB4 HOXD12 HTR7P1 ICAM3 IDUA IFNA2 IFT27 IKBKB IMP4 IST1 ITGB3
JAK3 KCNC1 KCNK1 KDELR2 KEAP1 KIAA0087 KIAA0319 KIF16B KIF25-AS1 KLF12 LATS1 LBX1 LCMT2 LGMN LILRB5 LINC01711 LOC100130354 LOC100131532 LOC100287590 LOC100294145 LOC100507164 LOC257152 LPAR4 LY9 MAGEB3
MAGIX MAP2K5 MAP3K13 MAPK11 MBD1 MBD4 MCF2L-AS1 MCF2L2 MGAT4C MLL4 MLN MMP2 MPPE1 MROH9 MTRF1 MYEF2 MYO7B MZF1 N4BP2L2 N4BP2L2-IT2 NCOA3 NDUFAF7 NHLH2 NOTCH1 NPAS3
NPBWR2 NPFF NR2E3 NRG2 NRP2 NUCB2 NUDC NYX OR3A2 OSBPL7 PADI4 PARD6A PCDHGA11 PCDHGA9 PDCD1 PEX16 PFKFB1 PIK3C3 PNKP POFUT2 POU1F1 POU4F3 PPARA PPIAL4A PPIL6
PPP4R4 PRO2012 PSPN RAB27A RAB3GAP2 RAB40A RAB9BP1 RAD17 RAI1 RAP1GAP RAP2B RARS2 RASSF8 RBM10 RBM48 RDH5 RER1 RETREG2 RFPL1 ROS1 RPL34 RPL9 RPS19 RPS23 RUNX1
SEC14L3 SEC24D SHANK1 SIK2 SIRT5 SKIC2 SLC12A3 SLC18A3 SLC2A4 SLC30A5 SLC6A2 SMG7-AS1 SNORA21 SOX1 SOX2 SOX30 SP3P SPR SPRYD7 SQSTM1 SRP14 SUPT20H SYF2 TADA3 TAOK2
TAPT1 TAS2R9 TBX4 TCL6 TDRD3 TIGD6 TIPARP TLE6 TLL1 TLX2 TM9SF2 TMEM8B TMUB2 TNFRSF4 TNP2 TP73 TPP1 TPT1 TRAPPC13 TRPC5 TSN TUBGCP4 UBC UFM1 USP22
USP49 VHL VPS50 WNT1 WRNIP1 ZBTB3 ZNF157 ZNF205-AS1 ZNF222 ZNF224 ZNF225 ZNF280D ZNF304 ZNF345 ZNF385D ZNF391 ZNF440 ZNF446 ZNF484 ZNF667 ZNF688 ZNF695 ZNF749 ZNF778 ZNF814

Down-regulated or lower (300):
KLHL29, SSTR4, CNGB3, SCN2B, NSUN7, SNW1, KCNJ14, TSPY1, GNAT3, CASZ1, TMEM74B, KIAA0586, SLC13A4, PCNA, RPS14, CDC23, PDHA2, RIC3, OTUD3, PARP1, SEMA7A, KIF20B, PLEKHH3, VPS53, STAMBP,
TNNI3K, CSE1L, HSD17B3, EYA3, KIAA0509, PGK2, KLHL35, LOC441601, BRD7P3, ACRV1, GTPBP8, TSKS, FUT2, PSMC1, OR12D2, PTPN21, MAP3K9, PHLDB1, LOC100131510, UBOX5, TSBP1, LOC100130741, RUVBL1, LYZL6, GHR,
ZIC4, OR1G1, SCARB1, POU6F1, CDKL5, THPO, ADM2, GPR45, LDHAL6B, KDM8, PXN, PTPRJ, IRS4, PSG11, RRP1B, IGH, EFCAB6, YWHAH-AS1, AURKC, TMEM209, GDNF, MAP3K4, NOX3, REG1CP, BNIP3,
KRT32, MKRN3, PART1, SHCBP1L, CRYGD, MAS1, EPHA3, FSTL4, THOC5, BMP3, FOXE3, ATG10, GEMIN4, S100A5, GRK4, RABL6, PDE11A, LMAN1L, MED31, TEX10, CDC20, GJA9, GRM6, GJA8, TBX5,
ZNF197, SYDE1, IKZF4, GEMIN7, HAT1, WNT16, KIR2DL4, EDA, KPLCE, SIRT4, KIR2DS3, ZMAT4, EFR3B, PRAMEF10, IGHG1, CZIB, XCR1, OR2F1, ZNF280B, PARP2, TNR, CLCN1, RPLP1, PIWIL1, ACKR2,
ASCL3, HTR5A, PSME4, CENPO, GLP1R, KIR2DL2, TMLHE, TMED10, HYAL4, TEDAR, PRKG2, DKFZP434A062, MYCBP, UBQLN3, RSPH6A, HLA-DOA, REST, BLMH, ZNF613, SLC5A7, MCM3, RLIG1, FRMD8, LINC00837, MYC,
DNAH2, SOCS7, CYP2A7P1, OTUD7B, MTNR1B, AOC4P, CT62, FOSL1, ZNRF4, FSHR, FLT3LG, TOP3A, MS4A5, PCDHA9, OR10H3, OTUB2, NEUROD4, FGF23, CCKAR, CYLC2, KRT35, ERCC4, RDH8, INO80D, IGHMBP2,
RFPL3, HEYL, TBX10, TBX6, SRF, BTG4, PPFIA2, KIR2DL3, VENTX, MGAT5, CYP2U1, SLC4A5, TRAPPC3, CCNH, SAA3P, POP1, SNX6, MAFK, DEPDC1, BAIAP2L2, DAB1, TRAV8-3, TAP2, EXOG, SUV39H1,
TMCO1, ST8SIA2, HECW1, KRT19P2, CSN2, ANKS1B, SLC39A9, TTC21B, NCKIPSD, RBMS2, LILRA1, GPR50, AMELY, GLRA2, ALK, DRICH1, RNF17, ACSBG2, GTF2A2, EXOSC2, TMEM109, TUB, CDK19, TAS2R16, GTF2A1,
CCDC30, MAP7D3, IFNA6, ADAM18, BUB1, ALOXE3, P2RY4, CCIN, BTD, H3C6, NUP188, CHRND, H2AP, AURKB, PRAMEF11, OPN1SW, GSG1, GPATCH4, FOXD2, ITPK1, NR6A1, TCP10L, KSR1, PRPS1L1, FAM76A,
USP2, TAF1, MAGEC1, LOC646934, LRRC41, TRHR, RUNX2, GUCA1B, NOS1, G6PC2, SLC12A4, FXR2, PACC1, PLAAT2, PCDHA2, CNR2, CEACAM4, TAS2R7, ID2B, UBE2N, OR6A2, KIR2DS1, CACNG5, CAPN11, ADAM2,
LMTK2, HIF1A, ZSWIM1, HTR1E, SCN7A, MAN1A2, KRTAP2-4, NUP88, PAX4, TACR1, ADAM5, RPS6, CGGBP1, N4BP3, ZNF507, PMS2P4, AKAP4, CEACAM3, PSG7, GSN-AS1, INSRR, PHF7, FOXN3-AS2, CHRM4, CYLC1

Set: NR2C1 knockdown 96h A375
